CPC006 NCIH596 6H-parthenolide-20.0
Homo sapiens, Enrichr library LINCS L1000 Chem Pert

Set type: genes differentially expressed after treatment with a drug or compound
Resource: https://clue.io/

Up-regulated or higher (78):
HLTF, NRG1, ZNF329, AVEN, ADAMTS7, CLCNKB, IFNA2, AQP1, AK2, PYGL, BDH2, ALDH3A2, HNRNPH2, EAF2, ITGA4, PTK2B, PRY, CNOT6, HTR3A, FUBP1, HNRNPA3, ADGRE5, ATP2A3, ALOX5, KCNA2,
GNL3L, NPRL3, IPO7, DCUN1D4, HTR2C, GAS2, CRIPT, LSM14A, FGA, ADRA1A, ABHD2, CHI3L1, RETREG2, ITGB6, AURKA, ASB4, ANXA11, ITGB3, ECPAS, DDX19A, ANKRD36BP2, IL16, AKR1B1, YIF1B, AP1M2,
DAP, LDAH, HNRNPR, CD84, TMEM109, CCHCR1, AP3S2, HAVCR1, DNASE1L1, NCAPD2, CLN5, RAB3GAP1, PLSCR3, CDC14A, ITGB5, PRDM16, CASP1, PRDM10, FAT1, AKAP13, DTX3, PREPL, FKBP4, DTNA, CBFA2T2,
C2, GGCX, CTRB2

Down-regulated or lower (77):
- ABCA12 (ATP binding cassette subfamily A member 12)
- ABCC6 (ATP binding cassette subfamily C member 6)
- ACO2 (aconitase 2)
- ADK (adenosine kinase)
- AGK (acylglycerol kinase)
- AKAP13 (A-kinase anchoring protein 13)
- ANK2 (ankyrin 2)
- APOC4 (apolipoprotein C4)
- APOD (apolipoprotein D)
- ARTN (artemin)
- ASF1B (anti-silencing function 1B histone chaperone)
- ASGR2 (asialoglycoprotein receptor 2)
- ASH1L (ASH1 like histone lysine methyltransferase)
- AURKA (aurora kinase A)
- BAHCC1 (BAH domain and coiled-coil containing 1)
- BICC1 (BicC family RNA binding protein 1)
- BIRC2 (baculoviral IAP repeat containing 2)
- BLK (BLK proto-oncogene, Src family tyrosine kinase)
- BMP7 (bone morphogenetic protein 7)
- BRCA2 (BRCA2 DNA repair associated)
- C2CD2L (C2CD2 like)
- C6orf62 (chromosome 6 open reading frame 62)
- CALHM2 (calcium homeostasis modulator family member 2)
- CD8B (CD8 subunit beta)
- CETN2 (centrin 2)
- COPS8 (COP9 signalosome subunit 8)
- COPZ1 (coat protein complex I subunit zeta 1)
- CRB1 (crumbs cell polarity complex component 1)
- CSTF2T (cleavage stimulation factor subunit 2 tau variant)
- CTTN (cortactin)
- DDR2 (discoidin domain receptor tyrosine kinase 2)
- DDX17 (DEAD-box helicase 17)
- DDX27 (DEAD-box helicase 27)
- DEFB1 (defensin beta 1)
- DENR (density regulated re-initiation and release factor)
- DHX38 (DEAH-box helicase 38)
- DPM3 (dolichyl-phosphate mannosyltransferase subunit 3, regulatory)
- EDDM3B (epididymal protein 3B)
- EPM2A (EPM2A glucan phosphatase, laforin)
- ERG (ETS transcription factor ERG)
- FERMT2 (FERM domain containing kindlin 2)
- FRMPD4 (FERM and PDZ domain containing 4)
- GFPT1 (glutamine--fructose-6-phosphate transaminase 1)
- GOLPH3 (golgi phosphoprotein 3)
- HSPA1A (heat shock protein family A (Hsp70) member 1A)
- IFNGR1 (interferon gamma receptor 1)
- IFT122 (intraflagellar transport 122)
- KCND3 (potassium voltage-gated channel subfamily D member 3)
- KCTD5 (potassium channel tetramerization domain containing 5)
- LOC100170939
- LPAL2 (lipoprotein(a) like 2 (pseudogene))
- METTL4 (methyltransferase 4, N6-adenosine)
- MYDGF (myeloid derived growth factor)
- NOC2L (NOC2 like nucleolar associated transcriptional repressor)
- NSUN6 (NOP2/Sun RNA methyltransferase 6)
- OTUB1 (OTU deubiquitinase, ubiquitin aldehyde binding 1)
- PGM1 (phosphoglucomutase 1)
- PSMG1 (proteasome assembly chaperone 1)
- PTPRK (protein tyrosine phosphatase receptor type K)
- RAB27A (RAB27A, member RAS oncogene family)
- RHOA (ras homolog family member A)
- RNH1 (ribonuclease/angiogenin inhibitor 1)
- RPAP1 (RNA polymerase II associated protein 1)
- SESN1 (sestrin 1)
- SLC22A17 (solute carrier family 22 member 17)
- SLC2A6 (solute carrier family 2 member 6)
- STAMBP (STAM binding protein)
- ZNF783 (zinc finger protein 783)
- ZNF787 (zinc finger protein 787)
- ZNF79 (zinc finger protein 79)
- ZNF821 (zinc finger protein 821)
- ZNF83 (zinc finger protein 83)
- ZNF862 (zinc finger protein 862)
- ZNF91 (zinc finger protein 91)
- ZNHIT2 (zinc finger HIT-type containing 2)
- ZNHIT3 (zinc finger HIT-type containing 3)
- ZNHIT6 (zinc finger HIT-type containing 6)
